Gene list: nabumetone-3108
Species: Homo sapiens
Database: Harmonizome dataset CMAP Signatures of Differentially Expressed Genes for Small Molecules
Set type: small molecule perturbation
Association: gene-small molecule associations by differential expression of gene following small molecule perturbation
Measurement: gene expression by microarray

Increased expression (99):
ABCA1, ABCG1, AKAP8L, ALDOB, ALOX5, ARHGAP35, ARHGEF12, ATP10B, ATP6V0A2, BMP15, BRF1, C19orf73, CALML3, CAMTA1, CAPN3, CATSPERZ, CBLIF, CCDC106, CEACAM4, CNNM4, CNOT9, COPE, CRYM, CSN3, CTC1,
CUX1, CYP7B1, DEPTOR, DOCK9, DPP4, DRC4, ECE1, EEIG1, EFNA5, ELOA2, ENPP4, FADS3, FAM186A, FBXL2, FBXO4, FN1, FOXG1, FUBP1, GABBR2, GAS6, GCNT2, GJA4, HAB1, HLCS, HUWE1,
IL22RA1, ITPK1, ITPKA, KCNN1, KCNQ1, KIR2DL1, KLF12, KLF3, KLRB1, LSM4, MASP1, MRPL20, MXD4, NOL3, NPEPL1, NR4A1, NRP1, NUP188, PBXIP1, PCDHA2, PCSK6, PDE4DIP, PDLIM4, PFKFB2, PKD1L1-AS1,
PORCN, POU2F2, PPARD, PSD3, PTGDS, RAB26, RECQL5, RPL10, SCAND2P, SLAMF8, SLC11A1, SLC19A1, SORBS3, ST3GAL2, TANC2, TBXA2R, TF, TNK1, USB1, VPS41, ZER1, ZFTRAF1, ZNF446, ZNF696

Decreased expression (96):
- ABCA7 (ATP binding cassette subfamily A member 7)
- ACP3 (acid phosphatase 3)
- AGPAT3 (1-acylglycerol-3-phosphate O-acyltransferase 3)
- ARRB1 (arrestin beta 1)
- B3GNT1
- BIRC3 (baculoviral IAP repeat containing 3)
- C1orf105 (chromosome 1 open reading frame 105)
- CAMK4 (calcium/calmodulin dependent protein kinase IV)
- CBX7 (chromobox 7)
- CDR2L (cerebellar degeneration related protein 2 like)
- CHM (CHM Rab escort protein)
- CLCN6 (Cl-/H+ antiporter 6)
- CNR2 (cannabinoid receptor 2)
- CYP17A1 (cytochrome P450 family 17 subfamily A member 1)
- DBF4B (DBF4B-CDC7 kinase regulatory subunit)
- DCAF17 (DDB1 and CUL4 associated factor 17)
- DFFB (DNA fragmentation factor subunit beta)
- ELP6 (elongator acetyltransferase complex subunit 6)
- ENTPD7 (ectonucleoside triphosphate diphosphohydrolase 7)
- ETV4 (ETS variant transcription factor 4)
- FBXW7 (F-box and WD repeat domain containing 7)
- FCHO1 (FCH and mu domain containing endocytic adaptor 1)
- FHIT (fragile histidine triad diadenosine triphosphatase)
- FNBP1L (formin binding protein 1 like)
- FYCO1 (FYVE and coiled-coil domain autophagy adaptor 1)
- GAA (alpha glucosidase)
- GABRA4 (gamma-aminobutyric acid type A receptor subunit alpha4)
- GABRB2 (gamma-aminobutyric acid type A receptor subunit beta2)
- GNB1L (G protein subunit beta 1 like)
- GPX2 (glutathione peroxidase 2)
- GSTCD (glutathione S-transferase C-terminal domain containing)
- H3C8 (H3 clustered histone 8)
- HCAR3 (hydroxycarboxylic acid receptor 3)
- HEMK2 (HemK methyltransferase 2, ETF1 glutamine and histone H4 lysine)
- IDI2-AS1 (IDI2 antisense RNA 1)
- IPPK (inositol-pentakisphosphate 2-kinase)
- ISOC2 (isochorismatase domain containing 2)
- JUNB (JunB proto-oncogene, AP-1 transcription factor subunit)
- KCNS1 (potassium voltage-gated channel modifier subfamily S member 1)
- KPTN (kaptin, actin binding protein)
- LIMD2 (LIM domain containing 2)
- LOC390998
- LPAR6 (lysophosphatidic acid receptor 6)
- LRRK1 (leucine rich repeat kinase 1)
- LZTR1 (leucine zipper like post translational regulator 1)
- MAST3 (microtubule associated serine/threonine kinase 3)
- MFSD6 (major facilitator superfamily domain containing 6)
- MLPH (melanophilin)
- MUL1 (mitochondrial E3 ubiquitin protein ligase 1)
- MYBPH (myosin binding protein H)
- MYO1E (myosin IE)
- NIPAL2 (NIPA like domain containing 2)
- NT5M (5',3'-nucleotidase, mitochondrial)
- OR1D2 (olfactory receptor family 1 subfamily D member 2)
- P2RY1 (purinergic receptor P2Y1)
- PAFAH2 (platelet activating factor acetylhydrolase 2)
- PARG (poly(ADP-ribose) glycohydrolase)
- PDE12 (phosphodiesterase 12)
- PHKG2 (phosphorylase kinase catalytic subunit gamma 2)
- PLCB4 (phospholipase C beta 4)
- PLCD1 (phospholipase C delta 1)
- PLTP (phospholipid transfer protein)
- POM121 (POM121 transmembrane nucleoporin)
- PPDPF (pancreatic progenitor cell differentiation and proliferation factor)
- RAB23 (RAB23, member RAS oncogene family)
- RAB33A (RAB33A, member RAS oncogene family)
- RASAL1 (RAS protein activator like 1)
- RNF126P1 (ring finger protein 126 pseudogene 1)
- RNF141 (ring finger protein 141)
- RPAP1 (RNA polymerase II associated protein 1)
- RWDD2A (RWD domain containing 2A)
- S1PR4 (sphingosine-1-phosphate receptor 4)
- SCN10A (sodium voltage-gated channel alpha subunit 10)
- SERGEF (secretion regulating guanine nucleotide exchange factor)
- SLC12A9 (solute carrier family 12 member 9)
- SLC2A9 (solute carrier family 2 member 9)
- SLC35F6 (solute carrier family 35 member F6)
- SPON2 (spondin 2)
- TERT (telomerase reverse transcriptase)
- TESK1 (testis associated actin remodelling kinase 1)
- THRAP3 (thyroid hormone receptor associated protein 3)
- TOM1 (target of myb1 membrane trafficking protein)
- TRAF2 (TNF receptor associated factor 2)
- TRPV2 (transient receptor potential cation channel subfamily V member 2)
- TSPAN13 (tetraspanin 13)
- TSPOAP1 (TSPO associated protein 1)
- TTC23 (tetratricopeptide repeat domain 23)
- VPS33A (VPS33A core subunit of CORVET and HOPS complexes)
- WDR33 (WD repeat domain 33)
- XAB2 (XPA binding protein 2)
- YY2 (YY2 transcription factor)
- ZDHHC24 (zDHHC palmitoyltransferase 24)
- ZFHX3 (zinc finger homeobox 3)
- ZNF155 (zinc finger protein 155)
- ZNF280B (zinc finger protein 280B)
- ZNF408 (zinc finger protein 408)
